Organism: Homo sapiens
Source: Harmonizome dataset CM4AI KOLF21J CRISPRi Gene Perturbation Atlas
Set type: gene perturbation
Association: gene-gene perturbation associations by differential expression of gene A following perturbation of gene B
Measurement: gene expression by RNA-seq

Increased expression (390):
ZSCAN20 CYP1B1 BRINP3 CACNA1G CDKL2 EQTN ZP3 MYL7 DDC ADAM33 CRISPLD2 ECEL1 CPN1 KHK C2 RUMY2 TWIST2 MRAP PLAC8L1 RASSF6 PTH2R SPDYE17 TSSK3 CHRNA9 IGFL4
CSGALNACT1 C1QTNF2 ACSL6 DDX60 VASN UTP23 IRF9 RSPH10B2 PRB2 MROH8 EMILIN2 IL1RAPL2 DXO CDNF HES4 JUN LRATD1 DNAAF8 NTMT2 CPLX4 ABI3 JHY PHYHIPL ACADL RHOB
GALNTL6 COL8A2 INSL6 LSMEM2 NOD2 TPTE2 WFDC10B MST1R CDH22 ZFYVE19 IL18BP TMEM35A NKD2 TAF1D CLINT1 MAFK PRSS48 SLC68A1 GOLGA6L10 ZNF233 HCRTR2 ODAD1 NIBAN3 SP7 SLC5A11
CRYZL2P-SEC16B CRACDL RGL4 TAMALIN ABCG4 DHFR2 KCNRG FNDC7 CHGB ACCS ADGRG3 TMEM100 TMEM171 LMO1 SYCP3 FAM90A1 FETUB ALX4 HSD3B7 TCL1A H3-5 C9orf153 TMEM217 CPNE8-AS1 DNAAF19
OXT ATOH7 SPMAP2L GRIN2C ADH4 UCP1 CATSPERQ SLC39A12 PTGS2 TSHZ1 STOML1 REELD1 TBATA FYB2 ARRDC2 ZNF324 PVALEF H2BK1 CCN5 PCGF1 KYNU FOXJ1 CIMAP1B HEPHL1 IFT70B
ATP8B4 DUSP8 PRR4 SYT15 AGT REP15 MAP6D1 CMKLR1 LOC107986837 SLC35D3 DNAI2 ANGPT4 PLVAP ADRB3 SMOC1 OR52D1 OR2AT4 SCRT2 GJD3 SLC12A1 PGLYRP1 ARMC12 OR10AG1 SCN7A SLC9A2
NPIPB7 ZNF575 ZNF572 S1PR1 HNF1A FER1L6 ABCC2 INHBE TMEM176B POPDC1 MUC1 C1QTNF1 PCDHB9 TAF9B STX11 SOX15 HORMAD2 CNTNAP4 UPB1 CASP7 PLIN1 THAP10 CD200R1L ZNF17 ACSL4
PROKR1 SLC26A9 DECR2 SLC26A3 SLC26A1 LIPH HPCAL4 TMPRSS4 CD19 JUNB OR2T8 REM2 ACKR4 CLC MR1 TTLL10 TTLL11 OR56A3 MAN2A2 EXTL1 ADORA1 ANKRD63 ZNF547 KAZALD1 GOLGA6B
FBP1 TMEM204 CD248 CBX4 TRIM58 ABCG8 KCNK3 TULP2 RAB3IL1 C3orf49 PRSS50 CPZ OR9Q1 DCAF12L1 AURKC APOB DUSP28 PCDHGB4 PCDHGB7 SPTBN5 NACAD ACOX2 CCDC154 LRRC46 INPP4B
PCDHGA7 CDH26 MYADML2 RBPJL NAT1 HLA-G CITED1 SERPINB8 BHMT OTP CASQ2 FAM151A LRRN4 PATL2 SYT4 TEX29 SLC17A7 RAD9B LYPD1 CTRB1 BAHCC1 XK MCCD1 CCDC184 TEKT3
P2RX2 FBXO48 PCDHA11 ZFP92 SLC31A2 MDGA1 ITGA10 TCTA IGSF5 PDCD1LG2 PRPH2 OR4D1 ITGA8 GPER1 IL37 CD38 TRPM8 NOS3 RNF222 RHOJ TMEM184A MMP3 VENTX ERAP2 GPHA2
LRRC38 MNX1 AOC1 SPDYE2B ADAM20 GREM1 NLRP1 GREM2 ASCL2 IRX4 ADRA1A PANO1 SP100 ACTR3C CARD9 LST1 ADGRF3 NR2E3 ARHGEF25 CFAP54 LHX6 DGKG GALNT5 ROM1 SLC22A9
EIF1AX FUBP3 GNPAT ZMYM6 NUP35 SNRNP48 PPP2R3C ZHX2 PRDX4 NFXL1 GNB1 ZNF354C MRPS23 PTCHD4 PTPRO ARL4D SLC75A1 CSNK2B GALNT4 SKP1 ARMC10 BMS1 NSMCE3 FREM3 NCCRP1
SHC2 THAP5 GNL3 NES PPL STK17B SRGAP2B GALNT10 CCNT2 SYNM PGF HYKK FMO4 ZKSCAN2 EIF4A1 NUDT21 POLA2 TRMT1 TP73 MMD STAG1 OAT SFXN5 SFT2D2 HOOK1
CALM1 CHRM3 IFT38 CRCP MYO3A ID1 SEPTIN3 TBC1D31 FLYWCH2 GPRIN3 MBIP DDX54 PHC3 XPO6 PSMA4 PARP4 LSM6 S100A10 NDUFAF6 ZFR ATP8B1 ZNHIT1 SYCE2 ABHD16A ORMDL3
RPS19 ADISSP RNF8 SERINC3 SUPT6H ATL2 TTPAL NCAPD3 B4GALT1 RASSF3 KDM1A RNF10 KIAA1671 AHI1 GRPEL1

Decreased expression (176):
TRIM9, SLC15A2, EVA1B, DVL1, LPIN3, ZBTB22, GABRR2, RP1L1, NALCN, CCDC180, FAM50B, C19orf73, NPIPB6, PPM1M, ZNF25, PRR15, HRC, LIMS2, SPDYA, KLK1, RAB19, MATN4, SH2D2A, ACTA2, CDADC1,
LIN37, C1orf74, TMEM175, CIITA, CLDN19, TRMT9B, ASXL3, ATG9B, SIGLEC10, LRRC7, SLC26A8, ZNF469, NPTX1, TRIM61, CDC7, ENPEP, LOXL3, PPP1R10, KCNJ6, GMPR2, TMEM231, NPAS3, ETHE1, EVI5L, GPR27,
STAT3, FBN1, PPP1R3F, NRXN2, B3GALNT1, USP27X, A2M, CMTM4, G3BP2, PPM1D, ARHGEF11, MICAL1, EPHB6, CDH20, ICA1L, MYBPC2, VPS9D1, MTCP1, CLCC1, RABAC1, NACC2, AGFG2, KCTD6, MYG1, PKNOX1,
ZNF211, GPR39, ZNF684, PAICS, DUSP16, CCDC18, FECH, LMBR1L, MAZ, NCBP2, GPATCH2L, ATAD3A, SLC38A2, CDYL2, AP1B1, TLNRD1, CD40, ZMYND11, TSPAN17, MRPS25, ATAD2B, EDARADD, C11orf68, CDH8, E2F2,
FAS, ZNF687, GAS1, SIX5, TMEM187, SKAP1, H2BC18, VGF, SQSTM1, SNRNP70, UBXN2B, COX20, RADIL, PRDM10, ARMCX2, COMMD8, PCED1B, ANAPC10, ERO1B, RNGTT, PEX1, ADM, SH3BP1, SORT1, FOXM1,
PDCD6IP, WDR24, RPL38, SLC29A4, SIRT2, CCDC33, NOXA1, TCTN2, GUCY1B1, FOXO4, KCNK13, OSMR, RUMY1, SHPRH, EIF2AK3, FARSA, GRPEL2, PRPF18, DSEL, R3HCC1, LIPE, EPHA4, MRPS9, RPL37, DPM1,
CCDC69, PLEKHG6, SPTB, RAB3GAP2, EMILIN3, IQANK1, MRGPRF, FZD2, ERCC6L2, DEF6, C19orf84, GARIN2, PLA2G6, ZNF619, CRTC2, RABGAP1, PINLYP, CHMP6, SPTLC3, FBXW12, SLC7A7, FBP2, SPDYE18, ASPNAT, TBC1D9,
GSTA4

Gene list: PFDN6
prefoldin subunit 6. PFDN6 is a subunit of the heteromeric prefoldin complex that chaperones nascent actin (see MIM 102560) and alpha- and beta-tubulin (see MIM 602529 and MIM 191130, respectively) chains pending their transfer to the cytosolic chaperonin containing TCP1 (MIM 186980) (CCT) complex (Hansen et al., 1999 [PubMed 10209023]).[supplied by OMIM, Jul 2010] (NCBI Entrez Gene Database, 10471)
